# CC-401

Organism: Homo sapiens
Source: Enrichr library Proteomics Drug Atlas 2023
Set type: proteins whose abundance changes after treatment with a compound
Resource: https://www.nature.com/articles/s41587-022-01539-0

Up-regulated or higher (146):
APOB AXIN2 PRSS12 FAM114A1 FGFBP1 MTHFR ALDH6A1 DHRS2 ODC1 CLK2 ORC1 CCND3 TST PIP IGFBP2 SENP7 FDXR TSPAN3 CSNK1E FBXL2 TACC3 TP53 RFX5 SLC35A5 CIT
MAN2C1 CTSA GJC1 SLC49A4 SULF2 CLK1 TACSTD2 DDB2 PLA2G6 PDCD4 EPN3 P4HTM RRM2B CDC25B NCOA4 PTPRD AP1G2 MAN1A1 POLD3 TCF19 INAVA CRAT BCORL1 PDLIM3 FAM199X
HFE CSNK1D TP73 TRIM2 PLD3 ANKRD10 SLC2A4RG CDKN1B MVK IDI1 SMC1B EHD2 PLEKHH2 TMEM175 FTH1 GRHL1 TP53I3 NBR1 RNF167 RETREG2 AJUBA CYP1A1 LAMB2 LAMA5 ZNF451
DTX3L ZSCAN20 PHLDA3 CLK4 LPIN1 IGSF3 NDFIP1 TPP1 CCND1 DAG1 NAA80 LSS SUN2 STMN1 CDKN1A IFIT1 DHRS1 PTPRF ARID5B TGFB1I1 TCAIM CD63 FBXO41 ZBTB38 CDA
TTYH3 MEX3C PLIN2 ELF3 DGCR8 PPL MDM2 IFIT3 GRTP1 FTL SNCA NGFR MYH4 CDK4 APOBEC3F RTN4R TTC38 SYT17 MKNK2 SLC4A11 NUDT1 ZNF385A FBXL8 JPT1 H1-5
CTNND2 CASP10 PCMTD2 CEP72 GABRQ ERBB3 CLK3 TMT1A H1-4 BDH1 ZDHHC23 CYB561 CTSV F13A1 GALNT5 H1-2 POLD1 MIB2 PNPLA2 SLC29A2 ISYNA1

Down-regulated or lower (148):
- ABCA7 (ATP binding cassette subfamily A member 7)
- ACTBL2 (actin beta like 2)
- ADAM19 (ADAM metallopeptidase domain 19)
- AKAP12 (A-kinase anchoring protein 12)
- ALPK3 (alpha kinase 3)
- ARAP2 (ArfGAP with RhoGAP domain, ankyrin repeat and PH domain 2)
- ARHGAP29 (Rho GTPase activating protein 29)
- ASAP3 (ArfGAP with SH3 domain, ankyrin repeat and PH domain 3)
- B2M (beta-2-microglobulin)
- BCAR3 (BCAR3 adaptor protein, NSP family member)
- CABLES1 (Cdk5 and Abl enzyme substrate 1)
- CASZ1 (castor zinc finger 1)
- CAV2 (caveolin 2)
- CKM (creatine kinase, M-type)
- COL13A1 (collagen type XIII alpha 1 chain)
- COQ10B (coenzyme Q10B)
- CORO2B (coronin 2B)
- COX16 (cytochrome c oxidase assembly factor COX16)
- CPA4 (carboxypeptidase A4)
- CRIM1 (cysteine rich transmembrane BMP regulator 1)
- CYP24A1 (cytochrome P450 family 24 subfamily A member 1)
- DDN (dendrin)
- DKK1 (dickkopf Wnt signaling pathway inhibitor 1)
- DNLZ (DNL-type zinc finger)
- DONSON (DNA replication fork stabilization factor DONSON)
- DUSP5 (dual specificity phosphatase 5)
- EFNB2 (ephrin B2)
- EGR1 (early growth response 1)
- EHBP1 (EH domain binding protein 1)
- EPHA4 (EPH receptor A4)
- EREG (epiregulin)
- ERRFI1 (ERBB receptor feedback inhibitor 1)
- ESYT2 (extended synaptotagmin 2)
- ETS2 (ETS proto-oncogene 2, transcription factor)
- F3 (coagulation factor III, tissue factor)
- FAM117A (family with sequence similarity 117 member A)
- FAM117B (family with sequence similarity 117 member B)
- FAM53B (family with sequence similarity 53 member B)
- FGF19 (fibroblast growth factor 19)
- FMNL2 (formin like 2)
- FOSB (FosB proto-oncogene, AP-1 transcription factor subunit)
- FOSL1 (FOS like 1, AP-1 transcription factor subunit)
- FOSL2 (FOS like 2, AP-1 transcription factor subunit)
- FRRS1 (ferric chelate reductase 1)
- GAS6 (growth arrest specific 6)
- GK5 (glycerol kinase 5)
- GLCCI1 (glucocorticoid induced 1)
- GLRX (glutaredoxin)
- GLRX2 (glutaredoxin 2)
- HAS3 (hyaluronan synthase 3)
- HEMK2 (HemK methyltransferase 2, ETF1 glutamine and histone H4 lysine)
- HMGXB3 (HMG-box containing 3)
- HOXB9 (homeobox B9)
- HS3ST1 (heparan sulfate-glucosamine 3-sulfotransferase 1)
- IFFO1 (intermediate filament family orphan 1)
- IFRD1 (interferon related developmental regulator 1)
- IP6K2 (inositol hexakisphosphate kinase 2)
- ITGA6 (integrin subunit alpha 6)
- IVNS1ABP (influenza virus NS1A binding protein)
- JUN (Jun proto-oncogene, AP-1 transcription factor subunit)
- KCNN4 (potassium calcium-activated channel subfamily N member 4)
- KLHL21 (kelch like family member 21)
- KLK6 (kallikrein related peptidase 6)
- KLK7 (kallikrein related peptidase 7)
- KPNA5 (karyopherin subunit alpha 5)
- KPTN (kaptin, actin binding protein)
- LRFN1 (leucine rich repeat and fibronectin type III domain containing 1)
- LRP5 (LDL receptor related protein 5)
- MAFK (MAF bZIP transcription factor K)
- MALT1 (MALT1 paracaspase)
- MAP3K5 (mitogen-activated protein kinase kinase kinase 5)
- MGLL (monoglyceride lipase)
- MICAL2 (microtubule associated monooxygenase, calponin and LIM domain containing 2)
- MINDY4 (MINDY lysine 48 deubiquitinase 4)
- MLPH (melanophilin)
- MYO10 (myosin X)
- NAB2 (NGFI-A binding protein 2)
- NABP1 (nucleic acid binding protein 1)
- NALCN (sodium leak channel, non-selective)
- NAV2 (neuron navigator 2)
- NR1D1 (nuclear receptor subfamily 1 group D member 1)
- NR2F2 (nuclear receptor subfamily 2 group F member 2)
- NRP1 (neuropilin 1)
- NTSR1 (neurotensin receptor 1)
- NUDT4 (nudix hydrolase 4)
- NUS1 (NUS1 dehydrodolichyl diphosphate synthase subunit)
- OBSL1 (obscurin like cytoskeletal adaptor 1)
- OSGIN2 (oxidative stress induced growth inhibitor family member 2)
- P4HA1 (prolyl 4-hydroxylase subunit alpha 1)
- PDE4B (phosphodiesterase 4B)
- PDE9A (phosphodiesterase 9A)
- PDLIM7 (PDZ and LIM domain 7)
- PDP2 (pyruvate dehydrogenase phosphatase catalytic subunit 2)
- PDSS1 (decaprenyl diphosphate synthase subunit 1)
- PHLDA2 (pleckstrin homology like domain family A member 2)
- PITPNC1 (phosphatidylinositol transfer protein cytoplasmic 1)
- PLAUR (plasminogen activator, urokinase receptor)
- PLD6 (phospholipase D family member 6)
- PRICKLE3 (prickle planar cell polarity protein 3)
- PTBP1 (polypyrimidine tract binding protein 1)
- RASA3 (RAS p21 protein activator 3)
- REEP3 (receptor accessory protein 3)
- RHOBTB3 (Rho related BTB domain containing 3)
- SATB2 (SATB homeobox 2)
- SEMA7A (semaphorin 7A (JohnMiltonHagen blood group))
- SEPTIN4 (septin 4)
- SERPINE1 (serpin family E member 1)
- SET (SET nuclear proto-oncogene)
- SH3RF2 (SH3 domain containing ring finger 2)
- SHB (SH2 domain containing adaptor protein B)
- SLC19A2 (solute carrier family 19 member 2)
- SLC20A1 (solute carrier family 20 member 1)
- SLC30A6 (solute carrier family 30 member 6)
- SLC38A2 (solute carrier family 38 member 2)
- SLC7A1 (solute carrier family 7 member 1)
- SLC7A2 (solute carrier family 7 member 2)
- SLCO4A1 (solute carrier organic anion transporter family member 4A1)
- SNAI1 (snail family transcriptional repressor 1)
- SOX13 (SRY-box transcription factor 13)
- SPRY4 (sprouty RTK signaling antagonist 4)
- SSX2IP (SSX family member 2 interacting protein)
- STARD4 (StAR related lipid transfer domain containing 4)
- STC2 (stanniocalcin 2)
- STMN3 (stathmin 3)
- SUMO1 (small ubiquitin like modifier 1)
- SYTL3 (synaptotagmin like 3)
- TBC1D8 (TBC1 domain family member 8)
- TGFB1 (transforming growth factor beta 1)
- THSD4 (thrombospondin type 1 domain containing 4)
- TMEM131L (transmembrane 131 like)
- TMEM200A (transmembrane protein 200A)
- TNFRSF12A (TNF receptor superfamily member 12A)
- TNFRSF6B (TNF receptor superfamily member 6b)
- TNS4 (tensin 4)
- TPK1 (thiamin pyrophosphokinase 1)
- TRIB1 (tribbles pseudokinase 1)
- TRIB3 (tribbles pseudokinase 3)
- TRIM9 (tripartite motif containing 9)
- TRNP1 (TMF1 regulated nuclear protein 1)
- TSPAN5 (tetraspanin 5)
- UCK2 (uridine-cytidine kinase 2)
- WNT16 (Wnt family member 16)
- WSB2 (WD repeat and SOCS box containing 2)
- XBP1 (X-box binding protein 1)
- ZBED8L (ZBED8 like)
- ZFAND2A (zinc finger AN1-type containing 2A)
- ZFP36L1 (ZFP36 like 1 zinc finger CCCH-type)
- ZRANB1 (zinc finger RANBP2-type containing 1)
